Organism: Homo sapiens
Source: Enrichr library LINCS L1000 Chem Pert
Set type: genes differentially expressed after treatment with a drug or compound
Resource: https://clue.io/

Up-regulated or higher (124):
- ABAT (4-aminobutyrate aminotransferase)
- ABCA1 (ATP binding cassette subfamily A member 1)
- ABCB4 (ATP binding cassette subfamily B member 4)
- ACTB (actin beta)
- ADCY9 (adenylate cyclase 9)
- ADH5 (alcohol dehydrogenase 5 (class III), chi polypeptide)
- AKR7A2 (aldo-keto reductase family 7 member A2)
- AKT1 (AKT serine/threonine kinase 1)
- AMOT (angiomotin)
- APMAP (adipocyte plasma membrane associated protein)
- ARF4 (ARF GTPase 4)
- ARHGAP22 (Rho GTPase activating protein 22)
- ASPM (assembly factor for spindle microtubules)
- AURKA (aurora kinase A)
- BAIAP2 (BAR/IMD domain containing adaptor protein 2)
- BIRC2 (baculoviral IAP repeat containing 2)
- BLCAP (BLCAP apoptosis inducing factor)
- BUB1 (BUB1 mitotic checkpoint serine/threonine kinase)
- C1QB (complement C1q B chain)
- C21orf91 (chromosome 21 open reading frame 91)
- CA3 (carbonic anhydrase 3)
- CAMK2B (calcium/calmodulin dependent protein kinase II beta)
- CAPN1 (calpain 1)
- CCNA2 (cyclin A2)
- CD40 (CD40 molecule)
- CDC14B (cell division cycle 14B)
- CDC25B (cell division cycle 25B)
- CDH4 (cadherin 4)
- CDH6 (cadherin 6)
- CDKN1C (cyclin dependent kinase inhibitor 1C)
- CDKN2D (cyclin dependent kinase inhibitor 2D)
- CEP68 (centrosomal protein 68)
- CHD5 (chromodomain helicase DNA binding protein 5)
- CHMP1B (charged multivesicular body protein 1B)
- CKB (creatine kinase B)
- CLASP2 (cytoplasmic linker associated protein 2)
- CLCN7 (Cl-/H+ antiporter 7)
- CLPX (caseinolytic mitochondrial matrix peptidase chaperone subunit X)
- CLU (clusterin)
- CRYZ (crystallin zeta)
- CTRB2 (chymotrypsinogen B2)
- CUL5 (cullin 5)
- CYP1A2 (cytochrome P450 family 1 subfamily A member 2)
- CYP2A7P1 (cytochrome P450 family 2 subfamily A member 7 pseudogene 1)
- DCLK1 (doublecortin like kinase 1)
- DLGAP1 (DLG associated protein 1)
- DSG2 (desmoglein 2)
- DST (dystonin)
- ECH1 (enoyl-CoA hydratase 1)
- ELK1 (ETS transcription factor ELK1)
- ELP4 (elongator acetyltransferase complex subunit 4)
- ENSA (endosulfine alpha)
- EPHX2 (epoxide hydrolase 2)
- EPS8L1 (EPS8 signaling adaptor L1)
- ESPN (espin)
- ESR1 (estrogen receptor 1)
- ETV2 (ETS variant transcription factor 2)
- FBXO24 (F-box protein 24)
- FERMT2 (FERM domain containing kindlin 2)
- FRS2 (fibroblast growth factor receptor substrate 2)
- GAPDH (glyceraldehyde-3-phosphate dehydrogenase)
- GLI2 (GLI family zinc finger 2)
- GNL3L (G protein nucleolar 3 like)
- GPER1 (G protein-coupled estrogen receptor 1)
- GPR37 (G protein-coupled receptor 37)
- GPX3 (glutathione peroxidase 3)
- GRM1 (glutamate metabotropic receptor 1)
- GYS1 (glycogen synthase 1)
- HBS1L (HBS1 like translational GTPase)
- HCG4B (HLA complex group 4B)
- HECA (HECA ribonucleoprotein granule regulator)
- HLA-DRA (major histocompatibility complex, class II, DR alpha)
- HSPA13 (heat shock protein family A (Hsp70) member 13)
- HSPH1 (heat shock protein family H (Hsp110) member 1)
- HUS1 (HUS1 checkpoint clamp component)
- IDUA (alpha-L-iduronidase)
- IGHM (immunoglobulin heavy constant mu)
- INVS (inversin)
- IQGAP1 (IQ motif containing GTPase activating protein 1)
- ITSN2 (intersectin 2)
- KCNK7 (potassium two pore domain channel subfamily K member 7)
- KLF3-AS1 (KLF3 antisense RNA 1)
- KLHL21 (kelch like family member 21)
- KNG1 (kininogen 1)
- L1CAM (L1 cell adhesion molecule)
- LAMB4 (laminin subunit beta 4)
- LARP1 (La ribonucleoprotein 1, translational regulator)
- LMO4 (LIM domain only 4)
- MAN2B1 (mannosidase alpha class 2B member 1)
- MELK (maternal embryonic leucine zipper kinase)
- MIA2 (MIA SH3 domain ER export factor 2)
- MRPL12 (mitochondrial ribosomal protein L12)
- MSX1 (msh homeobox 1)
- NAXD (NAD(P)HX dehydratase)
- NCKAP1 (NCK associated protein 1)
- NOL3 (nucleolar protein 3)
- NPHP4 (nephrocystin 4)
- OPRM1 (opioid receptor mu 1)
- OTOF (otoferlin)
- PKP3 (plakophilin 3)
- PLCB3 (phospholipase C beta 3)
- PLS1 (plastin 1)
- PPIG (peptidylprolyl isomerase G)
- PTGES (prostaglandin E synthase)
- PXMP2 (peroxisomal membrane protein 2)
- RASGRF1 (Ras protein specific guanine nucleotide releasing factor 1)
- RBMS1 (RNA binding motif single stranded interacting protein 1)
- RNF34 (ring finger protein 34)
- SLC26A1 (solute carrier family 26 member 1)
- SPACA9 (sperm acrosome associated 9)
- STUM (stum, mechanosensory transduction mediator homolog)
- SUGCT (succinyl-CoA:glutarate-CoA transferase)
- TG (thyroglobulin)
- TMEM230 (transmembrane protein 230)
- TMT1A (thiol methyltransferase 1A)
- TRIM13 (tripartite motif containing 13)
- UGDH (UDP-glucose 6-dehydrogenase)
- VCAM1 (vascular cell adhesion molecule 1)
- XPNPEP1 (X-prolyl aminopeptidase 1)
- ZNF586 (zinc finger protein 586)
- ZWILCH (zwilch kinetochore protein)
- ZWINT (ZW10 interacting kinetochore protein)
- ZXDB (zinc finger X-linked duplicated B)
- ZXDC (ZXD family zinc finger C)

Down-regulated or lower (138):
- ABCA5 (ATP binding cassette subfamily A member 5)
- ABHD2 (abhydrolase domain containing 2, acylglycerol lipase)
- ACOT7 (acyl-CoA thioesterase 7)
- ADAM22 (ADAM metallopeptidase domain 22)
- ANKEF1 (ankyrin repeat and EF-hand domain containing 1)
- APBA2 (amyloid beta precursor protein binding family A member 2)
- APC2 (APC regulator of Wnt signaling pathway 2)
- ARF1 (ARF GTPase 1)
- ARFIP1 (ARF interacting protein 1)
- ASMT (acetylserotonin O-methyltransferase)
- ASS1 (argininosuccinate synthase 1)
- ASTN1 (astrotactin 1)
- ATG2B (autophagy related 2B)
- ATP2B2 (ATPase plasma membrane Ca2+ transporting 2)
- ATP2C1 (ATPase secretory pathway Ca2+ transporting 1)
- AXIN1 (axin 1)
- BAHCC1 (BAH domain and coiled-coil containing 1)
- BCAR3 (BCAR3 adaptor protein, NSP family member)
- BCL6 (BCL6 transcription repressor)
- BCLAF1 (BCL2 associated transcription factor 1)
- BGN (biglycan)
- BPI (bactericidal permeability increasing protein)
- CABIN1 (calcineurin binding protein 1)
- CACFD1 (calcium channel flower domain containing 1)
- CACNA1I (calcium voltage-gated channel subunit alpha1 I)
- CAPN2 (calpain 2)
- CBS (cystathionine beta-synthase)
- CCDC33 (coiled-coil domain containing 33)
- CCDC40 (coiled-coil domain 40 molecular ruler complex subunit)
- CCL5 (C-C motif chemokine ligand 5)
- CCT3 (chaperonin containing TCP1 subunit 3)
- CCT5 (chaperonin containing TCP1 subunit 5)
- CD320 (CD320 molecule)
- CD69 (CD69 molecule)
- CD7 (CD7 molecule)
- CD86 (CD86 molecule)
- CDC25A (cell division cycle 25A)
- CDK7 (cyclin dependent kinase 7)
- CEP85 (centrosomal protein 85)
- CHMP6 (charged multivesicular body protein 6)
- CHST3 (carbohydrate sulfotransferase 3)
- CLINT1 (clathrin interactor 1)
- COBLL1 (cordon-bleu WH2 repeat protein like 1)
- CPNE6 (copine 6)
- CSH1 (chorionic somatomammotropin hormone 1)
- CTTN (cortactin)
- DICER1 (dicer 1, ribonuclease III)
- DNAAF2 (dynein axonemal assembly factor 2)
- DPP6 (dipeptidyl peptidase like 6)
- DSCC1 (DNA replication and sister chromatid cohesion 1)
- DZIP3 (DAZ interacting zinc finger protein 3)
- E2F3 (E2F transcription factor 3)
- EDA (ectodysplasin A)
- EHMT1 (euchromatic histone lysine methyltransferase 1)
- EIF4EBP1 (eukaryotic translation initiation factor 4E binding protein 1)
- ELP1 (elongator acetyltransferase complex subunit 1)
- ESRRA (estrogen related receptor alpha)
- EXTL1 (exostosin like glycosyltransferase 1)
- FGF18 (fibroblast growth factor 18)
- FKBP4 (FKBP prolyl isomerase 4)
- FLNB (filamin B)
- FOLH1 (folate hydrolase 1)
- FPGT (fucose-1-phosphate guanylyltransferase)
- FTCD (formimidoyltransferase cyclodeaminase)
- FYN (FYN proto-oncogene, Src family tyrosine kinase)
- GABRG2 (gamma-aminobutyric acid type A receptor subunit gamma2)
- GABRQ (gamma-aminobutyric acid type A receptor subunit theta)
- GART (phosphoribosylglycinamide formyltransferase, phosphoribosylglycinamide synthetase, phosphoribosylaminoimidazole synthetase)
- GAS2L1 (growth arrest specific 2 like 1)
- GFRA3 (GDNF family receptor alpha 3)
- GINS3 (GINS complex subunit 3)
- GIP (gastric inhibitory polypeptide)
- GLYR1 (glyoxylate reductase 1 homolog)
- GOLGA6A (golgin A6 family member A)
- GPC4 (glypican 4)
- GPER1 (G protein-coupled estrogen receptor 1)
- GRAMD4 (GRAM domain containing 4)
- GRIA3 (glutamate ionotropic receptor AMPA type subunit 3)
- GRM2 (glutamate metabotropic receptor 2)
- GRM8 (glutamate metabotropic receptor 8)
- GUCY1A2 (guanylate cyclase 1 soluble subunit alpha 2)
- GUF1 (GTP binding elongation factor GUF1)
- H3-3B (H3.3 histone B)
- HLA-DMA (major histocompatibility complex, class II, DM alpha)
- HLA-DRA (major histocompatibility complex, class II, DR alpha)
- HPGDS (hematopoietic prostaglandin D synthase)
- HUWE1 (HECT, UBA and WWE domain containing E3 ubiquitin protein ligase 1)
- IER3IP1 (immediate early response 3 interacting protein 1)
- KIAA0753 (KIAA0753)
- KXD1 (KxDL motif containing 1)
- LILRB3 (leukocyte immunoglobulin like receptor B3)
- LSS (lanosterol synthase)
- MAP1LC3B (microtubule associated protein 1 light chain 3 beta)
- ME2 (malic enzyme 2)
- MNAT1 (MNAT1 component of CDK activating kinase)
- MRPL19 (mitochondrial ribosomal protein L19)
- MRPS2 (mitochondrial ribosomal protein S2)
- MTCL1 (microtubule crosslinking factor 1)
- NALF2 (NALCN channel auxiliary factor 2)
- NRIP3 (nuclear receptor interacting protein 3)
- NSD2 (nuclear receptor binding SET domain protein 2)
- NTRK2 (neurotrophic receptor tyrosine kinase 2)
- PAICS (phosphoribosylaminoimidazole carboxylase and phosphoribosylaminoimidazolesuccinocarboxamide synthase)
- PECR (peroxisomal trans-2-enoyl-CoA reductase)
- PLK1 (polo like kinase 1)
- POLR1HASP (POLR1H antisense, pseudogene)
- POP4 (POP4 ribonuclease P/MRP subunit)
- PRKACA (protein kinase cAMP-activated catalytic subunit alpha)
- PSMG1 (proteasome assembly chaperone 1)
- RAB27A (RAB27A, member RAS oncogene family)
- RFC2 (replication factor C subunit 2)
- RIGI (RNA sensor RIG-I)
- RPS6 (ribosomal protein S6)
- RRP8 (ribosomal RNA processing 8)
- SHLD2 (shieldin complex subunit 2)
- SLC19A4P (solute carrier family 19 member 4, pseudogene)
- SLF2 (SMC5/6 complex localization factor 2)
- SMNDC1 (survival motor neuron domain containing 1)
- ST3GAL5 (ST3 beta-galactoside alpha-2,3-sialyltransferase 5)
- TJP1 (tight junction protein 1)
- TNIP1 (TNFAIP3 interacting protein 1)
- TRAM2 (translocation associated membrane protein 2)
- UBE3C (ubiquitin protein ligase E3C)
- ZMYM2 (zinc finger MYM-type containing 2)
- ZNF212 (zinc finger protein 212)
- ZNF839 (zinc finger protein 839)
- ZNF84 (zinc finger protein 84)
- ZNF862 (zinc finger protein 862)
- ZNF93 (zinc finger protein 93)
- ZNHIT1 (zinc finger HIT-type containing 1)
- ZNRF4 (zinc and ring finger 4)
- ZP2 (zona pellucida glycoprotein 2)
- ZPBP (zona pellucida binding protein)
- ZRSR2 (zinc finger CCCH-type, RNA binding motif and serine/arginine rich 2)
- ZSCAN12 (zinc finger and SCAN domain containing 12)
- ZSCAN16 (zinc finger and SCAN domain containing 16)
- ZYX (zyxin)
- ZZEF1 (zinc finger ZZ-type and EF-hand domain containing 1)

Gene set: CPC013 MCF7 24H-geldanamycin-10.0
